Organism: Homo sapiens
Source: Enrichr library LINCS L1000 Chem Pert
Set type: genes differentially expressed after treatment with a drug or compound
Resource: https://clue.io/

Up-regulated or higher (38):
- AKAP8L (A-kinase anchoring protein 8 like)
- AKAP9 (A-kinase anchoring protein 9)
- APMAP (adipocyte plasma membrane associated protein)
- APOA1 (apolipoprotein A1)
- APOE (apolipoprotein E)
- ARHGAP26 (Rho GTPase activating protein 26)
- ATOSB (atos homolog B)
- BSPRY (B-box and SPRY domain containing)
- C6orf62 (chromosome 6 open reading frame 62)
- CASKIN2 (CASK interacting protein 2)
- CDK10 (cyclin dependent kinase 10)
- CNGB3 (cyclic nucleotide gated channel subunit beta 3)
- CYP2R1 (cytochrome P450 family 2 subfamily R member 1)
- DAP (death associated protein)
- DVL1 (dishevelled segment polarity protein 1)
- ERLIN1 (ER lipid raft associated 1)
- ESR1 (estrogen receptor 1)
- FAH (fumarylacetoacetate hydrolase)
- FLAD1 (flavin adenine dinucleotide synthetase 1)
- HADHA (hydroxyacyl-CoA dehydrogenase trifunctional multienzyme complex subunit alpha)
- HEMK1 (HemK methyltransferase 1, mitochondrial release factors N(5)-glutamine)
- HIF3A (hypoxia inducible factor 3 subunit alpha)
- HNF4G (hepatocyte nuclear factor 4 gamma)
- HSP90B1 (heat shock protein 90 beta family member 1)
- IRS4 (insulin receptor substrate 4)
- MBNL1 (muscleblind like splicing regulator 1)
- MLNR (motilin receptor)
- NREP (neuronal regeneration related protein)
- OGFRL1 (opioid growth factor receptor like 1)
- PTK2B (protein tyrosine kinase 2 beta)
- PTMA (prothymosin alpha)
- SHTN1 (shootin 1)
- SMC1A (structural maintenance of chromosomes 1A)
- TMEM258 (transmembrane protein 258)
- UBE2C (ubiquitin conjugating enzyme E2 C)
- UBE3B (ubiquitin protein ligase E3B)
- VIPAS39 (VPS33B interacting protein, apical-basolateral polarity regulator, spe-39 homolog)
- ZNF586 (zinc finger protein 586)

Down-regulated or lower (45):
ACOT7 ADM APC2 ARIH2 ATP2B1 BAD BHLHE40 C2CD2 CALM1 CCDC33 CCDC40 CCL18 CD24 CDK5RAP3 CDKN2D CFAP410 CHIC2 CHN2 CLEC1B CRX CTNNA1 CYP1A2 DCAF6 DCP1A DCPS
DLEC1 ETS2 FBXO11 GATA2 GNPDA1 GRK3 HOXD10 IARS2 KAZALD1 LINC00574 MVB12B NALF2 NRCAM NRIP1 OPLAH PIN1 PPP2R3C RFX5 ZNF821 ZNF862

Set: CPC012 PC3 6H-BRD-K74797618-10.0
